Set: ethanol drosophila melanogaster gpl72 gds1842 chdir
Species: Homo sapiens
Database: Enrichr library Drug Perturbations from GEO 2014
Study: GDS1842
Set type: genes differentially expressed after treatment with a drug or compound
Resource: http://www.ncbi.nlm.nih.gov/geo/

Up-regulated or higher (228):
CG5167, CG15065, ENO, RPL39, GALE, CG8974, GSTE6, ACCOAS, JHEH1, ABCD1, NINAE, XBP1, CG31191, RPLP2, L(2)EFL, CG1607, CG34417, CG33110, FER1HCH, GP93, SWIM, CG8206, CG8036, CG17841, GIIISPLA2,
VHA16-1, CG1774, CG9485, HSP70BBB, HOP, RPL35, PCK2, CG5966, CG31705, SLC25A12, CG5946, SPN27A, SPN43AB, PPL, CG16826, ANNIX, CG4577, PGLYM78, MTHFD2, NORPA, TAL, TRXR-1, CYT-C-P, CG3609, CG18067,
RPS16, CG7267, CG30431, DIP-B, SEA, VPS28, CG2065, GPX4, FU12, ABCD3, CG5010, CG5009, CYP6W1, CG15293, CG16926, GCLM, CG13284, PRAT2, CYP6A2, XRP1, RPL37A, CG5958, CG9336, CG3699, RPS18,
RPS19A, CHER, NRV3, CG2789, CG8654, GSTE9, REF(2)P, RPS21, CG4797, CG10570, VIR-1, HSP26, CG16713, SYAP1, CG6409, CG33138, NPLP4, ALDH, CG1678, HSC70-4, TRPL, CG5315, CG5778, CG16712, ACLY,
CG6908, CG5840, CG16978, HSP68, RTNL1, YP1, CG9836, IM2, MGSTL, CG6188, AAY, JHEH2, UGP, USP8, IM3, PGD, RPL36, CG3011, CG16704, PGI, CG34166, CP1, ADE5, RPLP1, ELL,
CG31221, RPS9, CG15068, CG14207, LSD-2, SLC13A5, GIP, CG1600, BNB, TPSAB1, IM4, CG42351, DNAI1, JAFRAC1, PHKA2, CG13674, SPLY, CPN1, ASIC5, CYP6D5, GABARAP, FER2LCH, CG7675, OBP44A, NPLP3,
CYP6A8, CG15784, EDF1, CYP4P1, LTD, CG17325, CG5853, GLYP, GK, CYS, GLOB1, CYT-B5, TSP42ED, RPL14, CG17333, MAL-B2, CYP4E2, CG12171, ACACA, CG7461, CG17107, CG3164, CG13060, CG5707, TOTM,
IDGF1, CG5321, ZW, CG13051, IMPL2, CHIC, CG5945, TSP42EJ, CG9034, IM10, GSTE3, CG3523, YP2, CCT5, CG10516, CG15021, GSTE7, ALPHA-EST2, HLA-DOB, CG34398, GSTD1, RPS27A, CG6426, DNAJ-1, GSTE1,
CG6084, CG11151, MFE2, CG18522, PRX2540-1, TECR, SLC3A2, CG12262, RAB7A, GAPDH2, CG7470, CG16898, GAPDH1, CYP9B2, CG15067, LSP2, CLC-A, CG16836, CG5773, CG33082, CG1887, ROST, RPS17, CG10320, CG5999,
CG10077, CG1443, MFAS
